CRCGN017_MCF10A.TP53.M_24H:M22
Homo sapiens, Harmonizome dataset Carcinogenome Chemical Perturbation Carcinogenicity Signatures

(3s,16r,17s)-17-acetyl-3-hydroxy-10,13-dimethyl-2,3,4,7,8,9,10,11,12,13,14,15,16,17-tetradecahydro-1h-cyclopenta[a]phenanthrene-16-carbonitrile 103.32 um perturbation at 24 h in MCF10A.TP53.M (Carcinogenome)

Set type: small molecule perturbation
Association: gene-small molecule perturbation associations by differential expression of gene following small molecule perturbation
Measurement: gene expression by L1000 assay

Increased expression (10):
CASP2, MAMLD1, PPARG, MAP7, TXNL4B, AGR2, HBB, BMP4, MTA2, PTGS2

Decreased expression (9):
BASP1, GRWD1, TM9SF2, LYPLA1, BPHL, TRAPPC8, HSD17B11, GBP2, PIK3C2B
